# LJP005 A375 24H-torin-2-0.12

Organism: Homo sapiens
Source: Enrichr library LINCS L1000 Chem Pert
Set type: genes differentially expressed after treatment with a drug or compound
Resource: https://clue.io/

Up-regulated or higher (132):
EIF4B, MET, RPL31, CCNB1IP1, DDIT3, SLC25A6, GADD45A, TFPI2, MLPH, LIAS, TM4SF1, SNHG32, NSUN5P2, EIF3F, IRS2, RSL1D1, RPL28, QARS, VPS51, LOC100505650, ARHGEF2, BHLHE41, ANKRD10, SLC35E2B, NPM1,
CEBPB, DALRD3, SLC16A6, PPL, PGGHG, CDC42EP3, NUPR1, NEAT1, FHL2, MGAT4B, H2AC25, STX1A, TPP1, PDE4DIP, SQSTM1, EIF3G, OGT, CARS1, DNAJB2, ZNF277, ADPRM, POLR1D, ASS1, ATF4, WDR45,
GSDMB, NPC1, LOC100507619, RUBCNL, RPS6KA2, C6orf62, IPO7, PPP1R15A, SLC7A1, DPP4, CHI3L1, ERGIC3, RPL22, EFHC1, TGIF1, GATAD1, LGALS3, NT5E, BTF3, MXI1, LINC00342, ITGA3, TOM1L1, EIF3H, PABPC4,
CEMIP, NOP53, PIGP, CASP4, RPL4, RRAGD, TXNL4B, CDKN2A, PTEN, EPS8, LAMB3, CDK7, EIF3D, LETMD1, IMPDH2, WIPI1, CXCL8, RPL36, DMAC2L, HMGA1, EIF3M, RIOK3, ASAH1, ALG13, HEBP1,
NPDC1, PTPN2, GPNMB, ZNF589, PARP6, H2AC6, CAPN3, KLF5, RSL24D1, RSRP1, THG1L, AREG, GDF15, PERP, RBCK1, IGBP1, MAFF, CDK5RAP3, CD55, SAT1, CADM1, MYOF, CAMLG, UTP14A, ASNS,
FN1, CEP57, TAF1D, AHNAK2, CSNK2A2, IFRD1, ITPR3

Down-regulated or lower (88):
CSRP2, TF, BCHE, BST2, BAG2, FABP4, MCM10, DLGAP5, AURKA, CALM1, TUBB6, PGK1, HSPA14, BUB1, TMPO, ASPM, ARHGDIB, MYBL2, CDC25A, S100A4, SAP30, LMNB2, SKP2, RHOB, PRKAR2B,
SNN, LBR, RBP1, TMT1A, ADI1, CCND3, ACAT2, ALDOC, CDK1, RRM2, TUBB4B, GSTA1, HAT1, TNFSF10, DEFB1, LSM1, NCAPG, PGAM1, MYCBP, CDC42, CCNA2, CTSZ, H4C3, PSIP1, CTSC,
SEPHS1, MEX3D, STMN1, PCK1, TACC1, CDC6, IDI1, AK4, ACKR3, MKI67, PFKFB3, GINS1, H2AX, ATAD2, THBS1, CCNE2, DDIT4, SHCBP1, SNRPG, CLU, POLE2, OSBPL8, ARHGEF6, CENPF, DTL,
GLIPR1, FEN1, IFI27, STAB1, ASF1B, KIF14, PODXL, LMNB1, CYCS, DNMT3B, GAL, LMO2, SPC25
